Fosl1 Mesenchymal Gbm Plasticity GSE138010 1
Mus musculus, Enrichr library RNAseq Automatic GEO Signatures Mouse

Study: GSE138010
Set type: genes differentially expressed between conditions of a GEO RNA-seq study

Up-regulated or higher (250):
5730409E04Rik Abcc1 Abhd2 Ackr4 Acsl4 Actn1 Actn4 Adra1b Ahnak Ahnak2 Ahr AI413582 Akap5 Aldoa Amotl1 Ank3 Anp32b Antxr2 Anxa1 Anxa3 Anxa5 Arf6 Arhgap18 Arhgap24 Arpc1b
Atf4 Atp13a3 Atp2b1 Axl B2m B3gnt5 B4galt1 Bag3 Baiap2 Calu Camkk2 Capn12 Cavin1 Ccnd1 Ccnd2 Cd44 Cd9 Cdkn2b Cdon Cdt1 Cebpb Chchd7 Chrm3 Chrnd Chst8
Cox6a2 Crhr1 Cth Ctu2 Cx3cl1 Cxadr Cyp51 Ddr2 Degs1 Deptor Dkk2 Dse Dstyk E2f1 Eeig2 Ehbp1l1 Eif4ebp1 Elp6 Emp1 Emx2 Etl4 Fam3c Fasn Flnc Fn1
Fosl2 Frmd4a Fth1 Fut8 Ghitm Glg1 Gnat1 Gpc4 Gpnmb Gprin3 H2-T7 Hes1 Hivep2 Hk2 Hmga1 Hmga2 Hmgcr Hs6st1 Hsp90b1 Hspa5 Ifit1 Ifitm3 Igf2r Igfbp3 Il4ra
Inf2 Irf2bpl Jcad Jun Khdrbs3 Klf2 Klf4 Klf6 Lamb1 Ldlrap1 Lgals1 Lhfpl2 Lman1 Lpgat1 Lrrc17 Lrrk1 LTO1 Lurap1l Map2k3 Map3k5 Mast4 Morc4 Mrps6 Msmo1 Mtdh
Mxra7 Mxra8 Myadm Myh9 Myl12a Myof Nceh1 Nfe2l1 Nmrk1 Nptx1 Nptx2 Nudt5 Oaf Ociad2 Odc1 Olfml2b Osbpl3 Osbpl6 Otx2 P3h4 Pacsin2 Pals2 Pbld2 Pcdh19 Pcdh7
Pde3b Pdia3 Pdlim2 Pdpn Peak1 Pgm5 Phf13 Piezo1 Pkig Pkp4 Plbd2 Plin2 Poldip2 Prickle3 Prkcb Prmt2ip Prrx1 Ptgfrn Ptprm Rad23b Ralbp1 Raph1 Rasa2 Rbms1 Rell1
Rest Rgl1 Rrbp1 Rrm2b Rtp4 Runx1 S100a6 Sat1 Sc5d Scd1 Scn5a Sdc2 Sdc4 Sema4b Sema5a Serpinh1 Sertad2 Aig1 Sgms1 Sh3kbp1 Shisa5 Slbp Slc16a1 Slc29a1 Slc2a1
Slc30a4 Slc3a2 Slc4a7 Slc6a6 Slc7a1 Slc7a5 Slit2 Socs5 Sparc Spry1 Sqstm1 Srebf2 Ssr1 Sting1 Stt3a Tcim Tead1 Tenm3 Tenm4 Tfap2a Tgfb1i1 Tgif1 Timm22 Timp2 Tkt
Tle5 Tmbim1 Tmem252 Tnc Topors Tor3a Tpi1 Tpm1 Trf Trim9 Trip6 Trp53i11 Ttc39b Uap1l1 Unc13d Unc5b Ung Usf2 Vat1 Vmp1 Xaf1 Xlr4c Ybx3 Zan Zfhx3

Down-regulated or lower (250):
Ddx17, 1700025G04Rik, Prkcq, Peli2, Evi5l, Rfx4, Gm29216, Adamts5, Tro, Appl2, Slc30a10, Hap1, Rnaseh2b, Erdr1x, Ttyh3, Spon1, Epha5, Bcas1, Gdap1l1, Wdr31, Sparcl1, Ccnl2, Plxnb1, Zfp41, Ttyh1,
Natd1, Tox3, Pygb, Sall2, Ntrk2, Ypel1, Nol4l, Atp8a1, Tub, Dock10, Zcchc12, Wnt5a, Robo2, Kif1a, Zfhx2, Plekhb1, Bpgm, Obi1, Hepacam, Aldoc, Tle4, Gjc3, Rftn2, Gdpd2, Qki,
Usp3, Adcyap1r1, Meis1, Akr1e1, Foxn3, Reep3, Gtf2i, Abat, Skida1, Gm10330, Plekha6, Polr3k, Myo10, Lrrn1, Septin3, Celsr1, Abhd4, Slc6a11, Tsc22d4, Gm2810, Cecr2, Ccni, Rsrp1, Degs2, Zfp606,
Tnk2, Zfp422, Stx16, Gpcpd1, Slc22a17, Lsamp, Snn, Dmxl2, Asrgl1, Gpr17, Ptbp2, Ldhb, Helt, Kyat1, Shc4, Phyhipl, Tuba1a, Mapre2, Scn8a, Arap2, Abcc5, 2310022B05Rik, Smox, Pitpnc1, Vangl2,
B3gat1, Pcdh9, Ptch1, Nrcam, Glul, Nrp2, Rgcc, Pcdhb5, Cracd, Strbp, Nrbp2, Gnptg, Map2, Hnrnph3, Txndc16, Sox1, Slc14a2, Pea15a, Syt1, Stx18, Nsg2, Slc7a10, Garem2, Gm43720, Acot1,
2810459M11Rik, Tnfrsf19, Atp1a3, Rnf144a, Fam227a, Sox9, Map1lc3b, Sncaip, Fmo1, Ncald, Abcd3, Dalrd3, Mmd2, Slc1a3, Bex2, Hlf, Myt1, Pfkfb3, Ppp2r2b, Sesn3, Casp6, Nrxn1, Nckap5, Slc24a3, Cst3,
Rnase1, Tia1, Elavl3, Nkain4, Tbc1d4, Sgip1, Polr2f, Plppr1, Dbi, Nudt11, Arhgef26, Tubb3, Sv2c, Megf11, Pcmtd2, Cntn1, Brd7, Cnp, Dnaaf9, Bmi1, Prdx6, Igsf8, GM10040, Kiz, Fez1,
Itm2b, Foxg1, Tepsin, Nnat, Pde9a, Cadm2, Dynlt1c, Rassf2, Fabp5, Col27a1, Satb1, Ric3, Sox6, Rprm, Aif1l, Slc38a6, Meis2, Ina, Pag1, Sh3d19, Sox2, Rufy3, Oxa1l, Cmtm5, Arhgap32,
E130114P18Rik, Hmgb3, Sp9, Tacc2, Col9a3, Elavl2, Rgma, Mlc1, Eps8l1, Tubb2a, Acss1, Olig2, Syt11, Nrxn2, Dlgap4, Cxxc4, Sbk1, Sapcd2, Pgap1, Pax6, Gab1, Zmym2, Sox21, Wasf1, Frzb,
Igsf11, Drc5, Tnik, Pfn2, Zfhx4, Dscam, Marcks, Bcan, Noct, Astn1, Iqcg, Nsg1, Mterf3, Nova1, Ebf3, Clasp2, Map4k4, Dbx2, Rab11b, Gm43103, Ralgps1, Dclk1, Pam16l, Anks1b, Dapk1
